CRCGN015_MCF10A_48H:I22
Homo sapiens, Harmonizome dataset Carcinogenome Chemical Perturbation Carcinogenicity Signatures

tryptophan 100.97 um perturbation at 48 h in MCF10A (Carcinogenome)

Set type: small molecule perturbation
Association: gene-small molecule perturbation associations by differential expression of gene following small molecule perturbation
Measurement: gene expression by L1000 assay

Increased expression (41):
TIPARP ABHD6 C2CD2 VGLL4 AMDHD2 BDKRB2 COL16A1 ANO10 EPN2 RAP1GAP ABCF1 KLHL21 PLCB3 IER3 CCNL1 VSTM4 DRAP1 GFPT1 ZNF706 MORN1 SQSTM1 SLC75A1 HSD3B1 DUSP11 ARL8B
SYNGR3 GOLGA4 EMILIN1 IL1B UBQLN2 CNNM4 PSMB10 CNPY4 SLC12A8 GPRASP1 CYP2W1 P4HTM GPATCH8 KLHL36 MXRA8 FMOD

Decreased expression (28):
- SLC35F2 (solute carrier family 35 member F2)
- CDK4 (cyclin dependent kinase 4)
- PARP2 (poly(ADP-ribose) polymerase 2)
- LYPLA1 (lysophospholipase 1)
- PLS1 (plastin 1)
- CDC20 (cell division cycle 20)
- MRPL15 (mitochondrial ribosomal protein L15)
- TRIP13 (thyroid hormone receptor interactor 13)
- ASF1B (anti-silencing function 1B histone chaperone)
- WWC2 (WW and C2 domain containing 2)
- CAMKMT (calmodulin-lysine N-methyltransferase)
- MRPS2 (mitochondrial ribosomal protein S2)
- KIF20A (kinesin family member 20A)
- PCBD1 (pterin-4 alpha-carbinolamine dehydratase 1)
- CDK1 (cyclin dependent kinase 1)
- DEPDC1 (DEP domain containing 1)
- BFAR (bifunctional apoptosis regulator)
- PARP1 (poly(ADP-ribose) polymerase 1)
- CETP (cholesteryl ester transfer protein)
- ANKRD10 (ankyrin repeat domain 10)
- NFIL3 (nuclear factor, interleukin 3 regulated)
- RBBP8 (RB binding protein 8, endonuclease)
- TBCE (tubulin folding cofactor E)
- CCNB2 (cyclin B2)
- HMMR (hyaluronan mediated motility receptor)
- ILK (integrin linked kinase)
- FASTKD5 (FASTK mitochondrial RNA regulator 5)
- SNRPD3 (small nuclear ribonucleoprotein D3 polypeptide)
